Gene set: GPR115 knockdown 96h HEPG2
Species: Homo sapiens
Database: Enrichr library L1000 Kinase and GPCR Perturbations
Set type: genes differentially expressed after knockdown, knockout, mutation or overexpression of the named gene
Resource: https://clue.io/

Up-regulated or higher (300):
AAK1 AARS1 ABT1 ACHE ACOT8 ACSL6 ADAM22 ADAM8 ADCYAP1R1 AGBL3 AGO4 AHSA1 AKAP6 AKT2 ANKS1B AP3B1 ARHGAP26 ATG10 ATP8B1 ATRX AZIN1 B3GALT5 BAZ2B BBS9 BCKDHB
BPESC1 BPNT1 BTG4 BTNL3 C2orf68 C3orf36 C8B CABP2 CACNA1G CADM3 CASP10 CCDC121 CCDC144A CCDC33 CDC123 CDHR1 CDK20 CDK2AP2 CEBPG CELA2B CENPQ CEP152 CERNA1 CFAP410 CFAP46
CFAP70 CFAP74 CHAT CNOT4 CNR1 CNTN5 COPS5 CRHR2 CRYBA4 CYLC1 CYP7B1 DAGLA DBF4B DIAPH3 DLGAP2 DNAI2 DNAJC28 DRD3 DRD4 DUSP21 DUSP22 DYRK1B EDN2 EFCAB6 EIF2AK2
ELOC EMC1 EPS15L1 EVI5 FAM135A FAM182B FANCE FARS2 FCAR FECH FGF21 FHL5 FLJ11292 FMNL1 FMO3 FN1 GADD45A GAGE1 GAP43 GC GNB1L GORASP2 GPALPP1 GPATCH4 GPR3
GRIP1 GRK4 GRM7 GRM8 GSG1 GTPBP1 GTPBP2 GUCA1A GYPE H1-3 H2BC17 HAO1 HAUS7 HCCS HCN4 HDAC6 HIGD1B HIVEP3 HMGB3 HNRNPA3P1 HOXA4 HOXD3 HRK HSD17B3 IFNA2
IFNA5 IFNA8 IFT88 IL3 IMPG1 INHBE INO80D ITPK1 JPH3 KAT6B KCNIP1 KCNQ2 KCNV2 KIF25-AS1 KIF3B KIR2DL4 KLHL28 KLK15 KPNA1 KRT12 KRT35 LAMP2 LAS1L LIFR LIMK2
LOC100127886 LOC100130331 LOC389906 LOC441204 LOC80054 LZTS1 MAP1A MARK2 MCAT MECP2 MEP1A MGC4859 MLLT1 MOCS1 MROH9 MRPL18 MTM1 MYO9B NADSYN1 NEUROG1 NHERF2 NIPBL NOX3 NPHP1 NPHS1
NPY2R NR6A1 NSUN7 NUDT7 OR2F2 OR3A2 OR7E87P PACRG PDPK1 PENK PHACTR4 PHF14 PHF20 PHOX2B PID1 PIGR PNLIPRP2 POLH PPP1R2C PPP4R4 PPRC1 PPY2P PQBP1 PREX2 PRIM2
PRMT8 PRO2964 PRPF4 PRR14L PTH PURG RAD52 RASAL2 RBBP9 RBM12B-AS1 RBPJL REL RFPL3S RFXAP RGS7 RIT2 RPL9 RPS28 RS1 RUNX1-IT1 S1PR5 SART3 SCN8A SEC14L3 SETMAR
SKIL SLC15A3 SLC17A2 SLC17A4 SLC25A3 SLC4A10 SLC6A1 SLC6A5 SLCO1B1 SLCO1C1 SMAD3 SOCS7 SPATA2 SPN SREK1 SSTR4 SUGP1 SULT1A2 SULT2A1 TAAR3P TAF4B TAPT1 TAS2R9 TBR1 TCF25
TDRD1 TEF TERF1 TEX15 THAP9 THRAP3 TIGD6 TK2 TOB2 TRAF6 TRAPPC6A TRAV8-3 TRIM26 TRMT44 TRPC2 TRPM1 TSBP1 TTC19 TTLL5 TTTY2 UCHL5 USP10 USP25 USP27X VGLL3
VPS53 WDR73 YPEL5 ZBBX ZBED4 ZFHX4 ZFP2 ZIC4 ZMYND10 ZNF132 ZNF133 ZNF157 ZNF160 ZNF214 ZNF234 ZNF254 ZNF322P1 ZNF334 ZNF343 ZNF355P ZNF41 ZNF695 ZNF7 ZNF778 ZNF839

Down-regulated or lower (300):
ABCC10, ABCD4, ACADL, ACADVL, ADAM19, ADAMTS13, ADGRL1, ADI1, ADORA1, AIMP1, AKAP11, AMELY, ANK1, ANKRD2, ANO10, AOC4P, APBA1, APBA3, APPBP2, ARHGAP12, ARHGAP5, ARID4B, ARL5A, ARPP19, ASAP3,
ASF1B, ASPSCR1, ATP6V0C, ATR, BARD1, BFSP1, BICC1, BLVRA, BRPF1, BTN2A3P, C13ORF41, C14ORF56, C1orf159, CASP7, CD19, CD22, CD79A, CDC25C, CDKL5, CEMP1, CEP57, CHRND, CHRNG, CNGB3, CNPY4,
COL5A2, COL5A3, COPS7A, COPS7B, CRYBB3, CRYZ, CXCL12, CXCR3, CYTH1, DAG1, DAZAP2, DCAKD, DCTN2, DDI2, DDR1, DDX28, DDX4, DHRS12, DHX29, DMTF1, DNAJA3, DNAJC8, DPF3, DRC4, DTX4,
DYNC2I1, EDRF1, EEF1AKMT2, EFEMP2, EIF4E, ELAVL1, ELP5, ENG, ENTR1, EPB41L2, EPCAM, EVPL, EXOSC9, EXTL1, FAAH, FAM174B, FASTK, FASTKD2, FAT1, FFAR3, FGF6, FMO6P, FNTB, FOXF1, GALNT11,
GALNT2, GALT, GNA11, GNAI3, GNG10, GPR107, GPR31, GPR45, GPX2, GSTCD, GZMH, GZMM, HCG26, HDAC5, HHIPL2, HILPDA, HIP1R, HLA-DOA, HLA-F-AS1, HTR1D, HTR6, HYOU1, IDH3B, IFIT2, IHH,
IKBKE, IL33R, INSL4, INSRR, INTS13, JAK3, JPT2, KAT5, KAT6A, KCTD2, KIAA0040, KIF1C, KIF20B, KIFBP, KLK2, KMT5A, KSR1, LETM1, LGALS13, LIME1, LMTK2, LRP1, LYPLA2P1, MAP1B, MAP7D1,
MDFI, MED9, MEGF6, MGAT5, MIIP, MNX1, MRM1, MRPL13, MRPL40, MRPS14, MRPS18A, MTHFR, MTHFS, MTNR1B, MTR, NCLN, NDRG3, NEUROG3, NKG7, NOC4L, NOS3, NPHS2, NPPA, NUDT9, OGDHL,
OGG1, OPRL1, OR10C1, OR12D2, OR7A17, OSBPL10, PAX5, PAX7, PCCA, PCNA, PCNP, PDSS2, PFKL, PFKM, PHTF2, PIGN, PKP1, PLD3, PLEKHH3, PLEKHM2, PLIN2, POLG, PPP1R12A, PRUNE1, PSEN2,
PSMB5, PSMD1, PTCD1, PTDSS2, PTGER3, PTK6, PTPRJ, PYCR1, R3HDM2, RALGDS, RAN, RBM34, RBM48, RENBP, REST, RFNG, RFPL2, RGS11, RGS9, RPL22, RPS27, RPS6KB2, RRBP1, RRP15, RXRA,
SBNO2, SC5D, SCNN1D, SDHB, SGCD, SH2B2, SH2D3A, SH3BGRL3, SIPA1, SLC12A4, SLC16A8, SLC22A3, SLC26A1, SLC26A10P, SLC2A1, SLC37A4, SLC38A7, SLC5A5, SMAD6, SMAGP, SMOX, SNRPB2, SPAG7, SRRM1, STK10,
STK25, STUB1, SYDE1, TACSTD2, TBC1D10B, TBC1D29P, TBX4, TCF3, TCHH, TEDAR, TIGAR, TIMELESS, TIMM10B, TMEM186, TMEM248, TNFRSF13B, TNFRSF4, TNFRSF8, TOLLIP, TPCN1, TRAF2, TRAP1, TRAPPC10, TRDN, TREX2,
TRIB1, TRIM9, TRPC4AP, TSR2, TSSC4, TUBA1A, TUBD1, UBE3B, UBR4, UCP3, VILL, VPS13D, VSTM4, WDHD1, YBX3, YIPF2, ZBED2, ZDHHC18, ZNF174, ZNF280A, ZNF510, ZNF512B, ZNF771, ZNF821, ZSCAN32
